Set: NMP JJN3 24hr-10nM GSE56623
Species: Homo sapiens
Database: Enrichr library RNA-Seq Disease Gene and Drug Signatures from GEO
Study: GSE56623
Set type: genes differentially expressed between conditions of a GEO RNA-seq study
Resource: http://www.ncbi.nlm.nih.gov/geo/

Up-regulated or higher (497):
SNX18, ZNF24, TMC6, PDCD6IP, AMFR, HMGN2, CIRBP, ABCC10, TUBA1A, SCAMP2, CLEC7A, CTNNB1, SERINC1, F2R, DCAF8, GNAS, EID1, PJA2, SELENOT, NCSTN, MBTPS1, SDHC, OPTN, LIMD1, EXT2,
COL4A4, CTSB, ATP6V0A1, GBA1, C6orf62, WDR1, ZMIZ2, GSE1, UBR4, TUBB4B, ANXA6, BRD2, RABGAP1L, ATP6V0D1, PRKAR1A, HLA-C, PLD3, TMCC3, GTF2IP4, TMEM255A, SERF2, OLIG1, PRPF6, ACTG1, HLA-B,
VAT1, ESYT1, FAM234A, ATP2A3, PRKCB, TPPP, OGDH, EIF4G2, LMNA, RBM5, PNRC1, CPNE3, ITM2C, ST3GAL2, CELSR1, H1-10, CAMK2D, RHOB, LSS, OGT, LAMP2, NDRG1, TOMM7, CD63, MYL12A,
NIPBL, MT-ND5, SZRD1, CNDP2, CALM1, CDKN2C, RPL10, WDTC1, PIP5K1C, MARF1, PINK1, GLS, PTEN, PLXNA3, ABI1, HP1BP3, UBE2Z, CLTC, CYTH1, HDHD2, MTRNR2L8, FKBP8, ATP6V1A, H2BC21, SLC44A1,
FAM117A, LDLRAP1, GNS, WDR26, JAK1, ENSA, MTRNR2L1, PKM, MYL12B, ZC3H11A, SUN2, LASP1, RPS28, TTYH3, SLC38A2, TRAPPC1, FASN, LRPAP1, PHF20L1, UQCRB, ADD1, SLC25A20, OS9, SBF1, SNHG32,
CSTB, MT-ND1, NPEPPS, PI4KA, NPTXR, RHOC, MYL6, ARID1A, VPS39, ARL6IP5, HIPK1, UNC13B, MYO5A, FUCA1, PSAP, ORAI3, NHERF1, SLC38A10, GRINA, SCARB2, OSTF1, KIDINS220, ARL2BP, NEK9, RNF19A,
MT-ND2, HMGCL, RPS9, RPLP0, CYBA, PRKACA, BLTP1, CAT, NOP53, H3-3A, ATXN7L3B, FDFT1, MTRNR2L6, HIPK3, TMT1A, MYH9, PYGB, EIF3L, ID3, PRRC2A, EFNB2, ITM2B, CAST, LAMC1, HELZ,
GTF2I, SRSF5, TPRG1L, RASSF4, CYB5R3, TCF4, TERF2IP, WBP2, PNRC2, FTH1, DCAF6, FTL, BSG, SDC2, SUMF2, TBCB, UBL5, INPP4A, AHNAK, CLU, NMRK1, RABAC1, IGF2R, NUCB1, FLNB,
UBA52, CARHSP1, GNAI2, APLP2, BHLHE22, MVP, CPEB4, GALNT10, ZFP36, RETREG3, MT-ATP6, COMMD3-BMI1, EPG5, ARID5A, EIF3F, PDCD4, IGKV3-15, DCXR, DYNC1H1, MT-CO1, HDAC5, CALM3, TXNIP, EP300, DYNLL1,
FYTTD1, DGCR2, TIMP2, MSN, WNK1, LITAF, ULK1, POLR2L, CHD2, LNPEP, CCNG1, YWHAZ, VPS13D, RPS6KA1, HLA-E, CABLES1, CCNI, LRP10, MXD4, CDC50A, TP53INP1, UBC, GDI1, CORO7, ARL6IP1,
SLC47A1, RPS12, LPIN1, HGSNAT, MARCKSL1, TGFB1, ARPC5, CTSD, HECTD4, BTG2, NECAP2, RPL12, CDKN1B, CDC25B, PARM1, MT-CO2, STAT3, CAP1, MT-ND4, H4C14, HLA-A, PIM2, MGAT5, TMSB4X, DCTN1,
UNC45A, YPEL3, NFKBIA, NUB1, CCDC69, FADS2, H2BC12, ZSWIM8, ZER1, FBRS, ANXA5, LGALS3, NXF1, UNC5C, UHMK1, PPP1R10, DELE1, CGGBP1, SKP1, ANXA2, RPL28, EXOC7, LRBA, RPS27, CD74,
NCOA3, CCNG2, PAPSS1, SPPL2A, DAZAP2, WDR6, USP22, SDCBP, RBL2, SERINC3, C6orf89, UBB, NBPF14, BCL2L11, LMO4, KIAA0319L, NEK7, GNB1, HEXA, LGMN, MED13L, TSPAN3, TAF7, CD59, MTHFR,
CSNK1D, VOPP1, H4C15, PCBP2, SEC14L1, AP2B1, BNIP3L, ZFTRAF1, NBPF10, CPD, AFF4, LGALS1, MT-CYB, ALDOC, MAP2, SH3BGRL, NOTCH2, SHISA5, MAN1B1, SLC12A6, PPP2R1A, GTF2IP1, B2M, SREBF2, KLF6,
SRRM2, COPA, PBXIP1, OTUD5, TMEM59, TMEM184B, NCOA4, DDX5, UBE2H, OGA, TENT5C, NBR1, NAP1L1, PCMTD1, PIAS3, SLC35E2B, SKIC3, TNKS, LCP1, GPX4, SEC31A, VIM, SMAD1, BAG6, SON,
IQGAP1, BMF, RPLP1, CNTN5, NOTCH2NLA, TMEM106B, RPS20, GADD45B, H2BC5, SUN1, RNF40, IGHA1, MT-ND4L, H2AC6, MAN2B2, JAK3, EIF4EBP2, TNRC18, TMBIM6, MYO1D, FLOT2, FOXO3, HEXIM1, MKRN1, MBNL1,
CALCOCO1, ATP6AP1, PAIP2, JUND, HBP1, MKNK2, YWHAB, IL6ST, CFL1, DDIT4L, COMMD3, MT-ND6, PIP4K2A, DMXL2, EZR, CREG1, VPS13C, H1-2, EEF1D, HNRNPH1, CMTM6, EFR3A, TIPARP, RAB5B, TMEM50A,
HERC1, SQSTM1, SPTAN1, CBX5, TLN1, CTNNA1, LENG8, POLR2A, WIPI2, CLCN3, SEMA4B, WNT5B, TNS3, NEU1, EEF2, MAP1LC3B, MEGF8, EIF1, ATG13, IDI1, MT-CO3, MCL1, CTDSP2, MRFAP1, CITED2,
H2AZ2, PNPLA2, SGSH, CDC42, TAX1BP1, SIAH2, PLEC, CLPTM1, CDKN1C, GABARAPL2, TOP2B, LYN, BAZ2A, OAZ1, S100A11, GRN, ERGIC3, NABP1, CAPNS1, LPIN2, TPT1, DYNLRB1, NDUFV2, SRCAP, MTRNR2L12,
CCDC50, RPS11, SESN3, BMI1, MTATP6P1, RSRP1, EMC10, STK10, SLC41A1, USP9X, ITGB7, FLNA, HTT, RBM39, USP11, HIF1AN, TRAPPC9, GALNT2, MAPKAPK2, DDX17, SNTB2, CD96

Down-regulated or lower (496):
ABCE1, ABCF2, ACAT1, ACLY, ACTB, ADCY3, AHCY, AHSA1, AK2, ALDOA, ALG3, ALYREF, AMD1, ANKRD27, ANP32A, ANP32B, ANP32E, APEX1, APP, APRT, ARHGDIB, ARPC2, ATAD2, ATAD3A, ATF4,
ATIC, ATP13A3, ATP1A1, ATP1B3, ATP2A2, ATP5F1A, ATP5F1B, ATP5MC3, ATP5PB, ATP6V0B, ATP8B2, AUP1, BAZ1B, BIRC5, BOP1, BRIX1, BZW2, C19orf48P, C1QBP, C8orf33, CACYBP, CAD, CALN1, CALR, CANX,
CARM1, CBX3, CCNA2, CCT2, CCT3, CCT4, CCT5, CCT6A, CCT7, CCT8, CD320, CDC20, CDC6, CDK6, CHAF1A, CHCHD2, CHEK1, CKB, CKS1B, CLIC1, CLPTM1L, CLUH, CNBP, CNOT1, COLGALT1,
CORO1A, CS, CSE1L, CTSC, CYC1, CYCS, CYTIP, DAZAP1, DCAF13, DCTPP1, DDB1, DDX21, DDX39A, DHCR24, DHFR, DHX15, DHX9, DKC1, DNAJA1, DNMT1, DUT, EBNA1BP2, EEF1B2, EEF1G, EFTUD2,
EIF2S2, EIF3B, EIF3C, EIF3I, EIF4B, EIF4EBP1, EIF4G1, EIF4H, EIF5, EIF5A, EIF5B, ELL2, EPRS1, ERGIC1, ETF1, FABP5, FANCI, FARSA, FAU, FBL, FDPS, FEN1, FKBP1A, FKBP4, GAPDH,
GARS1, GCN1, GLB1L2, GNL3, GOT2, GPI, GPRIN3, GSPT1, GTF3A, H2AZ1, HCFC1, HDGF, HGF, HLA-DRA, HMGA1, HMGB1, HNRNPA1, HNRNPA2B1, HNRNPA3, HNRNPAB, HNRNPC, HNRNPD, HNRNPDL, HNRNPF, HNRNPL,
HNRNPU, HSP90AA1, HSP90AB1, HSP90B1, HSPA5, HSPA8, HSPA9, HSPD1, HSPE1, HSPH1, HYCC1, HYOU1, IARS1, IFRD2, IGHG1, IGKC, IGKV3D-15, IL32, ILF2, ILF3, IMPDH2, INSIG1, IPO5, IRAK1, IRF4,
ITGA4, JCHAIN, JTB, KARS1, KHSRP, KIF1C, KIF21B, KIF22, KPNB1, LARP1, LARS1, LDHA, LDHB, LMAN1, LMNB1, LMNB2, LOC102724560, LONP1, LPXN, LRPPRC, LRRC59, MACC1, MAD2L1, MAN1A1, MARS1,
MATR3, MAZ, MCCC2, MCM2, MCM3, MCM4, MCM5, MCM6, MCM7, MCMBP, MDH2, ME2, MFNG, MIF, MKI67, MRPL12, MRPL3, MRPL37, MRPL4, MRTO4, MTDH, MTHFD1, MTHFD2, MYB, MYBBP1A,
MYBL2, MYC, MYDGF, MZB1, NAA50, NARS1, NASP, NCAPD3, NCLN, NDC1, NDUFB9, NDUFS5, NDUFS6, NHP2, NME1, NME1-NME2, NME2, NMU, NOB1, NOC2L, NOLC1, NOP56, NPM1, NSD2, NSUN2,
NT5DC2, NUCLEOLIN, NUDC, NUP155, NUP188, NUP205, NUP210, ODC1, OXCT1, P4HB, PA2G4, PABPC1, PABPC4, PAICS, PALM2AKAP2, PARP1, PAXIP1, PCNA, PDIA3, PDIA4, PDIA6, PEBP1, PFAS, PFKP, PFN1,
PGAM1, PGK1, PHB1, PHB2, PHGDH, PLK1, PM20D2, PNP, POLD2, POLE3, POU2AF1, PPA1, PPIA, PPIB, PPM1G, PPP1R14B, PPT1, PRDX1, PRDX2, PRDX6, PRELID1, PRKDC, PRMT1, PRMT5, PRRC2C,
PSAT1, PSMA2, PSMA5, PSMA7, PSMB2, PSMB3, PSMB6, PSMD11, PSMD2, PSMD3, PSME2, PSME3, PTBP1, PTDSS1, PTGES3, PTMA, PYCR1, RAC3, RACK1, RAN, RANBP1, RANGAP1, RBBP4, RBBP8, RCC1,
RCC2, RCSD1, RFWD3, RGS1, RNPS1, RPL10A, RPL14, RPL17, RPL18, RPL18A, RPL19, RPL21, RPL23, RPL23A, RPL23AP42, RPL24, RPL27, RPL27A, RPL29, RPL32, RPL35, RPL37, RPL38, RPL4, RPL41,
RPL5, RPL6, RPL7, RPL7A, RPL8, RPL9P8, RPN1, RPS10, RPS14, RPS16, RPS17, RPS18, RPS19, RPS21, RPS23, RPS24, RPS25, RPS3A, RPS5, RPS6, RPS7, RPS8, RPSA, RRM1, RRM2,
RSL1D1, RUVBL2, SAE1, SAMD9L, SCARB1, SCD, SCRIB, SEC61A1, SERBP1, SET, SF3A3, SFRP2, SFXN1, SHMT2, SIGMAR1, SLBP, SLC16A1, SLC1A4, SLC1A5, SLC29A1, SLC38A1, SLC38A5, SLC39A6, SLC39A8, SLC3A2,
SLC7A1, SLC7A5, SLC7A6, SMARCA4, SMARCC1, SND1, SNRPA1, SNRPB, SNRPD1, SNRPE, SNU13, SNX5, SOD1, SORD, SPCS2, SPCS3, SRGN, SRM, SRP72, SRPK1, SRSF1, SRSF2, SSR1, SSR2, SSR3,
SSRP1, ST14, ST3GAL1, STAT1, STIP1, STOML2, STT3A, STT3B, SUB1, SUPT16H, SYNCRIP, TAGLN2, TAP2, TARS1, TCF3, TCOF1, TCP1, TFDP1, TFRC, TIFA, TKT, TMED9, TMEM132E, TMEM97, TMPO,
TNFRSF17, TNFRSF1B, TNPO1, TOMM40, TOMM6, TOPBP1, TOR3A, TPI1, TPM3, TRA2B, TRAM1, TRAP1, TRIP13, TSR1, TTF2, TTLL12, TUBA1B, TUBA1C, TUBA4A, TUBB, TUFM, TXN, TXNDC5, TYMS, U2SURP,
UBA2, UBE2J1, UCHL5, UCK2, UNC13C, UQCRH, UTP4, VARS1, VDAC1, WDR3, XPO1, XPO5, XPO6, XPOT, XRCC5, XRCC6, YARS1, YBX1, YWHAG, YWHAQ, ZBTB38
